Set: Mir-29 Lipid-Lowering Benefit Lipogenic GSE63493 1
Species: Mus musculus
Database: Enrichr library RNAseq Automatic GEO Signatures Mouse
Study: GSE63493
Set type: genes differentially expressed between conditions of a GEO RNA-seq study

Up-regulated or higher (250):
Abcd4, Acin1, Actr8, Anapc7, Ankrd13c, Ankzf1, Anp32b, Ap2a2, Aqp1, Arhgef26, Arrdc2, Arsa, Atf6, Atg4b, Atp2a2, Atp6-ps, Bak1, Banp, Bccip, Bcl2l1, Becn1, Bms1, Bpgm, Cab39, Ccnf,
Ccnl2, Cct8, Cenpv, Cfdp1, Chd9, Cirbp, Clk3, Cnppd1, Commd5, Ctr9, Cux2, Cyb561d2, Dennd5b, Dhrs11, Dhx9, Dnajc1, Dnajc2, Dnajc21, Dnttip1, Eif5b, Enpp1, Epha1, Etfbkmt, Ext1, Fadd,
Fam8a1, Fastk, Fbxo9, Fkbp5, Flt3l, Fmo2, Fmo3, Fmo5, Foxo1, Foxo3, Ftsj3, Furin, Fus, Gar1, Gatd3a, Rgs16, Gm10052, Gm10123, Gm10146, GM20388, Gm21596, Gm45140, Gm4617, Gm5641, Gm9794,
Gm9800, Gon4l, Gpatch4, Gpbp1l1, Gtf2h1, Gucd1, Gzf1, Hdac2, Hdac3, Hdgfl2, Heatr3, Hectd4, Herpud1, Hnrnpa1, Hnrnpa2b1, Hnrnpa3, Hnrnph3, Hopx, Hs3st3b1, Hyou1, Idh3a, Il1r1, Impdh2, Ino80e, Ints13,
Ip6k2, Irf2, Irf2bp2, Kdelr1, Khsrp, Klf3, Klhdc4, Lamtor1, Larp4b, Las1l, Leng9, Lias, Lpin1, Lrrc45, Lrrfip2, Ltv1, Luc7l, Maf1, Mbnl1, Mcmbp, Metap2, Mettl16, Mfsd12, Mid1, Mknk1,
Mknk2, Mllt6, Mpv17l, Mrpl23-ps1, Mybbp1a, Naa15, Nap1l4, Ndor1, Nek9, Nfia, Nhp2, Nipal1, Nop58, Nr0b2, Nr1d1, Nsd3, Nsrp1, Oxnad1, Oxsr1, P2ry2, Pcsk5, Per1, Pes1, Pex14, Pim1,
Pim3, Pkp4, Plxnb1, Polr1has, Ppcdc, Ppp1r1b, Prkaa2, Prkaca, Prorsd1, Proser3, Prpf18, Prpf38b, Psmg1, R3hcc1, Rab21, Rabep1, Rala, Retreg1, Rgp1, Rhbdd2, Ripk1, Rnd2, Rnf114, Zfp36, Rnf26,
Rnf40, Rpl15-ps3, Rrbp1, Rrp1, Rrp12, Rrp9, Rtl8b, Rusc2, Sart3, Sdc4, Sec14l1, Sec24c, Seh1l, Sh3bp5l, Shld2, Slc16a5, Slc19a1, Dda1, Slc2a1, Slc31a1, Slc35c1, Slc8b1, Smarce1, Snapin, Snrnp70,
Socs2, Spata2l, Spcs2, Sptbn2, Sra1, Srp68, Srprb, Srrt, Ssrp1, St13, Syvn1, Taf15, Tedc2, Thap12, Thap4, Ticam1, Timm23, Tle1, Tmed3, Tmed5, Tmem140, Trabd, Trim39, Trim41, Tsg101,
Tsku, Ttc38, Twnk, Txlna, Txndc11, Ube2i, Ube2k, Upf3a, Usp2, Usp6nl, Utp3, Vasn, Vat1, Vipr1, Vps16, Wasf2, Washc2, Wbp1, Wipf2, Xpo7, Yipf5, Zfp326, Zfp385b, Zfp513, Zfp664

Down-regulated or lower (249):
Actg1, Adh1, Adra1b, Akr1c19, Amotl1, Angptl4, Anks4b, Ap2s1, Apoc1, Apoc4, Apon, Apool, Arhgef15, Arhgef40, Arl8b, Atp2c1, Atp5mf, B4galt3, Bbln, Bbox1, BC048546, Bcl2l11, Bin2, Brap, Bud23,
C1qbp, Cacul1, Capza1, Cat, Ccdc117, Ccdc25, Cd1d1, Cdc73, Ces1d, Ces1e, Ces1f, Cfap20, Chic1, Chst10, Churc1, Cilk1, Clstn3, Cndp2, Cog4, Coq5, Cox5a, Cox5b, Cox8a, Ctns, Cxxc5,
Cyb5a, Cyp2b13, Cyp2c67, D630045J12Rik, Dbi, Dcbld2, Ddx19b, Dera, Dhcr7, Dvl2, Eef1a1, Enpep, F11r, Fabp1, Fam149b, Fars2, Fbp1, Flnb, Frat2, Fzr1, G530012D18Rik, Gas6, Ghdc, Gm10273, Gm13340,
Gm13341, Gm28040, Gm28438, Gm5111, Gm8893, Gng5, Gpr146, Gpr180, Gsta3, H2-Ab1, H2-Q10, H2aj, H2az1, Hamp, Hgd, Hlcs, Hspa8, Id2, Il17rb, Kat14, Kctd10, Klf11, Kmt5a, Kpna2, Lasp1,
Lbh, Lonrf1, Lpcat3, Lrpprc, Lrrc3, Maml3, Man1b1, Mapk6, Marcksl1, Mbtps2, Mcm10, Mcrs1, Med9, Mef2d, Mgst1, Mllt10, Mrgpre, Mrpl23, Mrps21, Msra, mt-Co2, mt-Nd1, mt-Nd2, mt-Nd3, Mt1,
Mtmr12, Mzt2, Naglu, Nagpa, Ndufb4, Ndufb8, Nmrk1, Nprl2, Nprl3, Nqo2, Nsmce2, Nuak2, Oasl1, Osgep, Otc, P4ha1, Pacsin2, Pak4, Paqr7, Pcbd1, Pcid2, Pdp2, Pea15a, Pex13, Pgrmc2,
Phpt1, Pih1d1, Plg, Plin2, Pmvk, Pofut1, Polr1c, Ppia, Ppm1h, Ppp1cc, Ppp1r10, Ppp1r3b, Prdx1, Prmt2ip, Prmt9, Prps1, Prps2, Prxl2a, Psmd5, Pygo2, Pzp2, Rab30, Rab9, Rbmx, Rcbtb1,
Reep4, Rilpl2, Rimbp2, Rorc, Rpl10, Rpl36a-ps2, Rpl37rt, Rpl39, Rpl41, Rps12l1, Rsad2, Rsrp1, Rwdd4a, Samd1, Samtor, Cd36, Selenop, Serpinf1, Setdb1, Shoc2, Sik1, Sin3a, Slc12a2, Slc25a12, Slc3a2,
Slc44a1, Slc7a6os, Smco4, Spag7, Spon2, Spring1, Add1, Srf, Sult2a2, Taf6l, Tcf4, Thpo, Timm17b, Tjp3, Tmbim4, Tmem220, Tmem238, Tmem254, Tmlhe, Tmt1b, Top2b, Tor3a, Trim25, Trmt61a, Trp53,
Tsen34, Tspan18, Ttr, Ttyh3, Ubb-ps, Uba52, Ubl5, Ugp2, Ugt2b5, Ulk1, Uox, Uqcc5, Uqcr11, Vamp5, Vegfb, Vezt, Vps26a, Vps33b, Wfdc21, Wtap, Zfp467, Zfp512, Zfp523, Zfp707
